Gene set: Liver RNA M1 Module (Turquoise) PMID26900923
Species: Homo sapiens
Database: Enrichr library HDSigDB Human 2021
Study: PMID:26900923
Set type: gene signatures collected for Huntington's disease research
Resource: https://www.hdinhd.org/

Genes (1218):
MAPK4, ZFHX3, ARFGEF1, RPS27, MXI1, ZFC3H1, PKN2, PAN3, THRB, CYP2J2, MKLN1, GABARAPL3, RNF39, ADNP, RFX7, MON2, SH3BGRL2, ZNRF3, AFF4, CHD1, PURB, NFX1, FGFRL1, UGCG, EIF3A,
TXNRD1, PDIK1L, MTR, KIF2A, ZNF189, CDK8, GLCE, ZFAND3, ZNF24, GP1BA, CYP1A1, MOB3C, SASS6, PGAP1, SOS2, PLCB1, TTC9C, YPEL5, PPP1CB, VWCE, CTAGE9, WIPI1, CNPPD1, RNF214, NASP,
SPC25, GABPB2, BIRC6, RCBTB1, RANBP3L, DCAF8, USP9X, YY1, SIK2, GTF3C4, VPS35, ARHGAP42, SIPA1L2, GNA12, WDFY2, SIRT1, F5, RUMY4, CDK2, HECTD4, AKAP8L, VPS11, PITPNM2, PGGT1B, ANKRD37,
KLHL15, WWTR1, WDFY1, SRRM2, NBN, KCMF1, MAP4K3, ISG20L2, ZDHHC20, SORBS1, ZDHHC17, ADCY6, STIM1, TRIM33, RESF1, PTP4A2, KLF12, C2CD3, CTAGE4, RLIM, ZHX1, RYBP, GATAD2B, MOB1B, HP1BP3,
SOX6, USF3, ATMIN, BPTF, NFIX, PHACTR4, ZNF764, RMP64, RNF146, UBXN7, AP3B1, RUNDC3B, DDX3Y, PDS5A, TOMM70, FAM168B, FBXO38, DERPC, ING2, UHRF2, AZIN2, PI4KA, PCYT1A, CTAGE8, SNHG5,
INPP5F, SOCS7, SLC30A4, BRAF, MYSM1, MSL2, RWDD2A, VPS13C, EML5, ATP1B1, CHUK, ERLEC1, PNPLA8, DIPK2A, DSP, BRD10, CDV3, ZNF652, SETD2, IKZF5, PLEKHA3, LRCH3, TESK2, MTF2, AKR1C1,
MSL1, SGMS1, DLG1, GIGYF1, PRKAA2, ZNF654, RBPMS2, CREBBP, CTAGE15, OR2V2, IQGAP2, TINF2, PHF13, FXR1, SMG6, LIN54, RAB5A, TAGAP, RALGPS2, POLA2, IQSEC2, SUDS3, CLCN5, YPEL3, MET,
MTA1, UGT1A1, SLC25A46, CDKL5, YAF2, SYNE2, RNF103-CHMP3, AKR1C3, PHC3, A1CF, FNIP1, MTM1, SLC37A3, ZBTB2, CLN6, LRIT1, DSC2, TMTC2, HBS1L, NCOA2, ERI1, SLC4A7, PLEKHF2, STAG2, NEDD1,
MTPN, BRWD3, OGA, GATAD1, CASP8AP2, PRKCE, UPF2, MAP2K5, RHOQ, CCDC186, EED, SHPRH, FNIP2, GABARAPL1, CAST, CAMK4, TEX10, CD99L2, DEPTOR, ASCC3, EIF4EBP1, ZBTB33, SIN3A, RNF145, EPOP,
ZRANB1, SPRED1, PSD3, TRIM8, RAP1BL, SNX30, VCPIP1, ZNF274, PCM1, LATS1, MED14, SCAMP1, LMBRD2, CNOT7, BRD4, PHLPP1, ZNF703, ROCK1, PCBP2, ZNF551, INSR, CERT1, TUT4, NUP153, ARID2,
ABL2, ECPAS, DDB2, PIK3AP1, SGTB, CRY2, SPOPL, FAM76A, SLC17A5, RBMS1, NEK7, CDC42BPG, VPS54, ARHGAP21, DCP2, PLEKHM1, ARL6IP1, KIAA1958, N4BP2, SWAP70, PIGX, CBFA2T2, CTAGE1, DCUN1D4, KLB,
ANKRD28, PRRG4, RABGAP1, UBL3, POGK, TBCEL, UGT2B10, HYLS1, XRN1, TRAF6, TMX4, PTAR1, RDX, PIK3CB, REV3L, QKI, FRS2, FZD4, PI4KB, RGR, ZNF136, TEX30, BOD1L1, MTMR1, CEP152,
BMI1, ATP6V1C1, USP45, C1GALT1, CEP43, ZFP91, TSHZ1, FOXJ3, CDK6, EP300, SEC61A2, PPP2CB, MZT1, RNF2, TMEM185A, CASC3, CLMN, ZMYND11, MIMS1, SETDB2, ATXN2L, THAP4, HIF1AN, BIRC8, PLEC,
NUP62CL, ARAP2, ANKHD1, BHLHE40, AKAP11, ATN1, PPP1R12A, NRIP1, PTEN, KAT2B, TRPM7, NEDD4, FBXL5, TTC7A, USP32, SESN3, HSD3B1, NFAT5, NF1, C8orf44-SGK3, MGA, APOB, PPP3CB, NUFIP2, PKD1,
DSG1, CHMP3, LRRC15, TBC1D20, POLR2M, SERINC1, NMT2, PCNX1, ARFGEF2, BHLHE41, SLC35A5, SOAT2, NBEAL1, SLK, TBC1D16, GABPA, FTO, GNA13, KIF21A, ABCB7, IL20RB, SYF2, NUP54, NHSL3, PHLDB2,
MARCHF8, ATXN7L3, CYP46A1, KLHL28, STARD4, USP9Y, ATG2B, MARCHF7, SBNO1, HERPUD2, BNIP3L, MGRN1, NR3C2, FECH, TAF5L, SERINC4, RAB5B, DEK, L3HYPDH, RUMY3, BMPR1A, CDYL, FOXN2, MFF, LNPEP,
JAG1, TMTC3, PPP3R1, MAPRE2, CRBN, PIP5K1A, PHIP, RNF24, TOPORS, WWP1, BRI3, SOS1, CSGALNACT2, DVL2, ZNF880, ZNF639, TOP2B, ZC3H11A, JAK2, ITGAV, NGEF, ELK4, PIK3CA, IDS, NECTIN3,
ZBED6, EEA1, PON3, ZNF597, PPP2R5A, DTNBP1, TMTC4, PLBD2, USP53, BEND7, LARP1B, SNX18, SLC40A1, TRRAP, CAMK2N1, MBTD1, INO80, BPNT2, MTUS1, CHD8, HOOK2, MIR22HG, TC2N, YES1, ARID4B,
KANSL2, ALG10, RAB7A, GMFB, GPRIN3, ZBTB12, UTRN, PLA2G12A, RIC1, WDR45, STAM, ITPRID2, BACE1, SNX16, PCYOX1, ARL5A, KLHL12, TENM3, OGT, MICALL1, VAMP3, TBC1D12, ZZZ3, PAXIP1, ARIH1,
BAG4, GRSF1, DENND1B, MECP2, NLRC3, FOXK1, NPAT, RNF227, CFHR1, ZNF644, PCGF5, RSBN1, IRS1, SGK3, FUBP3, EPC2, TNKS2, SERPINA6, TRIO, JADE1, EEF2K, ZMYM5, PHC1, ZNF354C, SLC6A9,
ZFAND6, LUZP1, TEDDM1, RRAGC, TMEM131, ZRSR2P1, ILDR2, NCOA6, HSD3B2, SAMTOR, TRIP4, ONECUT2, PIAS1, ZNF704, RPRD2, NCKAP1, CBL, XDH, GNL3, VPS26A, AMDHD2, ARL5B, OTUD4, SLC20A1, CEBPG,
B3GNT2, RBFOX2, KDSR, B3GLCT, CNST, USP22, NCAPD3, JMY, PDPR, ABCA6, PRRC2C, PARD3, CCNT1, ZNF729, TRAF4, RAPGEF2, CCDC71L, MXD4, ZCCHC14, PCGF3, PDPK2P, MIER3, ATL3, RBBP6, PPP1R15A,
ASXL2, TNPO1, MBD5, UBTD2, ATF7, ZDHHC23, SH3GLB1, PROSER1, TTBK2, CAPN7, APC, TMX3, CHTF8, BRD1, TANC2, RIF1, SETD5, CUL3, TBC1D15, SNAP29, KDM4B, CTDSP1, RNF111, CLDN34, RALA,
NUCLEOLIN, XPO4, PELI2, MARCHF5, AP3S1, BRPF3, CEP83, PPP3CA, MCM9, MCTP2, TSPAN12, GXYLT1, ZBTB1, XIAP, RRN3P2, JOSD1, DSTYK, PHF7, NSUN4, TMEM184B, HCFC2, PPP2R3A, MAPK8, PRPF18, MTDH,
KLF3, SAP30L, LRP6, UGP2, GCLM, LCORL, UBE3C, ILF3, FBXO30, PER3, TTC19, SHOC2, PRKD3, ZBTB34, RASA2, ADGRG2, KLKB1, ZFAS1, ZYG11B, CDH2, DCAF17, ZNF107, PATL1, FNBP4, NIPBL,
SMAD4, HSF2, SFR1, COBLL1, CNOT6, RNF11, ANXA7, RERE, FAM120A, RECK, NFE2L2, ZNF451, UGT2B15, P2RY1, PITPNB, PSIP1, GLCCI1, HJURP, NPEPPS, ZNF670, TAPT1, HHEX, SMG1, SMC6, FAM135A,
MATR3, ZNF124, ZNF91, SBDS, EIF4B, SMURF2, ACAP2, GRPEL2, FAM91A1, VPS13D, GRAMD2B, HAUS4, DYNC1LI1, PRKACB, PRRC2B, NHLRC3, RABGGTB, CCDC93, SRD5A3, NR1D2, ATP11C, HOOK3, EZH2, ABCC2, WDFY3,
ERAP1, RBBP7, FOXO3, PANK2, FARP2, CCDC50, SLF2, SLC60A1, DIAPH2, MCL1, CEP295, KBTBD2, PHLPP2, ATRX, MYO10, H2AZ2, SRRM1, MCC, SUZ12, CFHR2, ZNF354A, VEGFB, ZC3H12C, ZFX, CNOT1,
SON, LYRM4, KLHL3, GTF2H1, TMEM245, SOX12, HIPK3, ELF5, FAM20B, ANKRD11, ZNF318, TNRC6B, MIA2, LMBRD1, SACK1G, WAC, SMIM1, ABCA8, FLCN, SEC62, RBM33, PKD1L3, DAAM1, FCHSD2, RND3,
CAMSAP3, ATF1, IMP3, UBE2Q2, PUM1, INO80D, VEZT, ROCK2, DCAF6, INTS6, CPSF7, ABCC3, DNAJB14, MEX3C, UGT2B11, RAD21, CASK, IPO5, LARGE1, TAB3, HECA, SREK1, TMEM127, UBE2E3, UGT2B17,
WDR26, CDC42BPA, RSF1, RDH16, RNF19A, PRXL2C, KLHDC3, EPB41L5, FBXO9, VEGFA, SERTAD2, EFR3A, PRPSAP1, DCAF12, TENT4B, TRIM28, ALG10B, LACTB, BMPR2, XPO6, CEP68, PDCD2, ITGA1, RABGAP1L, TNKS,
ACVR2A, ERBIN, ZNF99, ENPP1, KLHL2, UBE2Q1, LBR, KCTD21, TIMM9, SMC5, ABI2, SLCO1B3, WWC2, SALL1, WAPL, TET3, DENND11, ZBTB7A, KIF16B, PWWP3B, WDTC1, PPP6R3, VEZF1, ANKHD1-EIF4EBP3, GAB1,
ZHX3, NPTN, IWS1, WDR5, SEC31B, THOC2, NFIB, PTPRG, SNX2, MBNL1, LIMA1, ATP6AP2, RAB22A, RNF115, PDCD6IP, LSM14A, UGT2B7, UGT2B4, RMND5A, USP25, PHF1, DENND6A, SPAG9, MOB1A, SPAST,
XRN2, EPS15, RC3H2, ATP7A, STRAP, FRYL, ZCCHC2, PBRM1, INPP4A, USP3, CTSH, RABEP2, CAPZA2, TOLLIP, QSER1, MAPK1, SMAD2, RBBP4, TMEM106B, CNOT2, NANOS1, RNF44, AGFG1, CDK19, MTMR3,
MINDY4, ELF2, LIN9, SLCO1B7, INPP1, MYO6, TTC3, UBN1, NARF, AZI2, ELF1, MAN1A1, SAMD8, ZC3H14, ATM, IP6K1, GTF2I, ZNF358, CENPL, ARHGAP5, DBP, ARHGEF12, PPP1R3E, AFTPH, MIER1,
MACF1, TMEM170B, CDC40, RBM47, CD47, NAA30, MARF1, CEP170, RAB20, SNRNP48, WASL, PCF11, CTNS, ZC3H8, BMP2K, RAB3IP, EPHA1, CNOT6L, ITGB1, PLCL2, TASOR, TPR, PHF10, DENND4C, DNAJA2,
ZFP30, FOXO4, HSD17B6, FCHO2, LRRC58, S100PBP, SLC71A2, POLK, CYP2C23P, MCOLN1, CDK12, HIPK2, CSDE1, USP6, CUL4B, STX12, KIF1B, SH3D19, CRKL, SLCO1B1, STRN, MAPDA, MARK4, LPAR2, TLK1,
COMMD3-BMI1, KANSL3, TAOK1, UBE2G1, ACTN1, NAA50, MAPK6, SYNE3, SEPHS1, CECR2, TAF1D, RXYLT1, RASSF3, FBXL20, PHF3, SNTB2, TBC1D24, AGL, PTPRD, TLK2, STK24, GTPBP2, ZRSR2, RASA1, ZC3H11B,
RBM15, KIDINS220, POLA1, UHMK1, RC3H1, HIF1A, XYLB, DIP2C, SLC25A37, AHCTF1, PRKCD, PIAS2, MOSPD2, TSLIG3C, GARRE1, ARID1B, BRMS1L, SINHCAF, FAM8A1, MBTPS1, JADE3, SNHG6, DGCR8, ING1, CPEB1,
GNG12, GKAP1, RUMY1, EPC1, LUC7L3, ZNF878, STRBP, NUP50, SPEN, GREM2, CPEB3, MCMBP, CCNY, TMEM38B, CBX5, UTP3, ARID4A, DYNC1LI2, AEBP2, HDGF, NCOA1, AKAP10, GAS2L3, TMCO4, CFH,
PIP4P2, DCLRE1C, DKC1, REL, MEGF9, DDI2, SHROOM2, ARHGAP6, TARS3, USP28, PPARG, PAIP1, RASSF8, FAM199X, TERF1, ASH1L, IGF2R, ZNF208, SETD1B, CSNK2A2, MED13L, PLEKHA6, ERCC6L2, GAN, OTUD1,
OVGP1, SHF, SLC9A6, ZNF609, TRIP11, TTLL5, ZBTB44, DENND4A, WASHC4, PTPN4, HIPK1, ERGIC2, SPPL2A, TIAL1, SLC19A1, OSBPL2, RAB21, TXLNG, SMAD5, SCAF11, PUM2, ZNF507, ANKRD27, NFATC3, MRPL9,
NTRK1, SIK3, TIPARP, ZNF260, MAU2, PTPRK, FAR2, CGRRF1, WDR20, PDPK1, R3HDM2, TNFRSF19, SRP19, CBLB, FOXN3, RP9, SLC26A11, TIMM44, SOCS4, ZMYM2, SPATA13, TWSG1, CREBL2, DSG2, KANSL1L,
CCDC152, TMEM63B, AR, OXSR1, EIF5, GPBP1, FBXO28, SP3, LRP2BP, CFAP20, TUT7, RNF139, NT5C3A, CHSY3, CLDN12, ZBTB11, SLC6A6, BACH1, FYTTD1, CYTH1, RNF19B, TBL1X, XPO7, CLTA, REST,
FLII, SEH1L, NCOR1, KDM5A, FHIP2A, AXIN1, SLC17A2, CTAGE6, PPP4R3B, TMEM131L, LCOR, GGPS1, NAB1, LIN7C, RRN3, CHD2, ATP6V1A, AKAP9, KDM2A, RORA, NXT2, CTDSPL2, TBL1Y, GJB6, MIB1,
CIC, SNRK, VPS13B, HMBOX1, DNAJC13, PTBP2, RIPK2, MFN1, ITPR2, ZNF333, DUSP16, SFMBT1, ZFP36L2, SNX13, KLHL11, P2RY2, NOX4, WARS2, MYO18A, MED13, MSH3, RSBN1L, SEC24B, GNAQ, RAP1GDS1,
GSK3A, XKR9, RYK, ATP11B, AKR1C4, EVA1A, PLEKHG3, USF2, AKAP8, ACSM5, MDM4, FAM76B, KPNA3, NR2C2, RAP1B, EXOC6, ZNF354B, CD2AP, PRR16, ITSN2, PTPN12, AKR1C2, PANK3, FGD6, DDX3X,
ATRNL1, DAG1, RIPK1, BRIP1, ERCC6, ZBTB38, RAPGEF6, ESCO1, TSC2, PCMTD1, GNS, NPC1, HDAC11, CABLES2, SMURF1, NUDT3, TOM1L1, ZFYVE16, RBM25, REPS2, PHF20, CDK13, CDS2, REPS1, SPIN1,
GCNT2, UGT2B28, GPBP1L1, DENND5B, PPM1A, BTBD7, MEF2D, ARIH2, EIF4EBP2, PCSK4, RUMY2, KLF16, UBR3, PBX1, PLCG1, ATP6V1D, RB1CC1, TRAPPC8
